# CPC006 THP1 6H-manumycin a-9.08

Organism: Homo sapiens
Source: Enrichr library LINCS L1000 Chem Pert
Set type: genes differentially expressed after treatment with a drug or compound
Resource: https://clue.io/

Up-regulated or higher (173):
ACD, ACTG1, ACTL7A, ADCY9, AKAP13, ALG12, ANKRA2, ANXA2P1, ANXA2P2, ARHGAP19, ARID4B, BCL7C, BEX4, C5, CCKAR, CCNB1, CCND2, CDC14B, CDHR1, CEP68, CH25H, CLU, CMAS, COPS7B, COPS8,
CRBN, DBI, DDX31, DICER1, DKFZP434A062, DKK3, DMWD, DNMT1, DTL, DTX2, DYNC1LI2, ENPP1, ENSA, FASTKD5, GOLGA2, GRIN1, HACL2, HMOX1, HOMER2, HSP90B1, HSPH1, HTR5A, HUNK, HUS1, IDUA,
IFI44L, IFT122, IFT74, IGFALS, IGHM, IL17RC, IL22RA1, IL27RA, INF2, ING1, ITCH, ITGA4, KANSL2, KAT8, KBTBD11, KCNK5, KCNN4, KDM4A, KNG1, KPNB1, KRT38, LDLRAP1, LIN7A, LRTM1, MAP2K2,
MAP7, MARS1, MEIS3P1, MELK, MIA2, MLEC, MPZL1, MT1G, MTMR7, NBR1, NCAM1, NCR3, NEMP1, NEU2, NPEPL1, NR0B1, NR0B2, NR2F6, NR3C1, NR4A2, NR4A3, NRG1, NSUN6, OGT, PATJ,
PCNA, PDE4DIP, PDGFRA, PGAM1, PGGT1B, PHGDH, PHKA1, PKP3, PLSCR2, PLXDC1, PLXNB2, PMEPA1, PODXL, POP5, POU3F2, POU4F2, POU4F3, PPFIBP2, PPIA, PPP1R14B, PPP2R5D, PRDM2, PRKX, PRNP, PRPF18,
PRR14, PRRX1, PRX, PTK2B, PTMA, PTN, PTPRC, RAD50, REEP4, RFC5, RFPL2, RFX1, RIMS2, RITA1, RNASEH2A, RPA1, RREB1, SERPINB13, SFRP1, SIGLEC8, SLC22A1, SLC25A13, SLC29A1, SLC30A10, SLC38A6,
SLC38A7, SPICE1, SPINK2, SQLE, SRC, SRPK3, SSTR3, SYNRG, TAPBPL, TBC1D1, TCP11L1, TDRD3, TF, TGFBR2, TJAP1, TLE4, TMEM97, TXNRD1, ULK2, VEGFA, VHL, WWC2, ZNF365

Down-regulated or lower (94):
ABHD2, ABHD5, ACRV1, ACSL1, ACTL8, ACYP2, ADCY2, ADRB3, ALAS1, AOAH, AP3S2, ARF1, ARIH2, ARL6IP4, ASB4, ATF4, ATXN7L1, B4GALT1, BAHD1, BANF1, BMP3, C9, CACNB1, CARD10, CCDC81,
CCR10, CD68, CD7, CDH19, CDV3, CEBPE, CEP135, CEP83, CHIC2, CLTB, CNTN2, CNTN5, COL11A1, COL1A1, COX7C, CRHR1, CRYAB, CSH1, CSNK2A1, CSTF2T, CTNND1, CYP1A1, DAG1, DHRS2, DNAAF2,
DNM1, DOHH, DOT1L, ELF5, EPB41L1, EPB41L2, ETV1, FERMT2, FGFR2, FMO2, GALR3, GATA3, GDPD5, GGA1, GM2A, GNPDA1, GPAA1, GUK1, HADHB, HCG4B, HCK, HSPA1A, ICAM3, IFNA2, IGFBP3,
IKBKE, KIFBP, LOC100499177, MAPKAPK2, NISCH, NR1H2, OPLAH, PIK3C3, PRKAR1A, PTK2, QTGAL, RAE1, RAP1GAP, RECK, SMNDC1, SOCS2, TSR3, VPS72, ZNF862
